Organism: Homo sapiens
Source: Harmonizome dataset Tahoe Therapeutics Tahoe 100M Perturbation Atlas
Set type: drug perturbation
Association: gene-drug perturbation associations by differential expression of gene following drug perturbation
Measurement: gene expression by RNA-seq

Increased expression (100):
NRG1, P4HB, ZSWIM6, ASPH, GRB10, STC2, HMGA2, MCL1, LIMCH1, GAPDH, INTS6, VCL, KCNMA1, RABGEF1, EXT1, HIVEP2, ACTG1, FTH1, SFTPA2, ENO2, MRPS6, PHLDA1, PDLIM5, APLP2, AEBP2,
ARIH1, VEGFA, SEMA4A, SEPTIN9, HSP90AA1, TCIM, PDE4D, PITPNC1, EFNA5, FOSB, HERC4, MAPKAPK2, LOC102724023, CD55, DUSP6, ATP2B1, CUX1, GPC6, BRD2, FN1, ITGA3, LRRC23, RPL37A, DSTN, SRRM2,
TOP1, PALLD, AGAP1, GLIS3, EGR1, SHB, RASAL2, SLC38A2, RPS12, SLC5A3, PLCB1, RPL28, SVIL, MYO1E, CTBP2, TUFT1, CRIM1, FHL2, ERN1, BICD1, NCOR2, DNAJB1, POTEF, NPAS2, IFI44L,
ZFYVE16, LOXL2, DOCK5, CAMK1D, ANKRD28, TGFB1, N4BP2L2, FOS, CNIH3, CCSER1, GPATCH2L, RPL37, NFATC2, NR3C1, ZCCHC7, PRKCA, SPIRE1, FRY, ABR, CDH11, CLIP2, EGFR, KDM6B, AGPAT4, POU2F2

Decreased expression (100):
- PTGS2 (prostaglandin-endoperoxide synthase 2)
- CYP1B1 (cytochrome P450 family 1 subfamily B member 1)
- NAMPT (nicotinamide phosphoribosyltransferase)
- CXCL8 (C-X-C motif chemokine ligand 8)
- HSPA5 (heat shock protein family A (Hsp70) member 5)
- HIF1A (hypoxia inducible factor 1 subunit alpha)
- CANX (calnexin)
- CENPF (centromere protein F)
- PTMA (prothymosin alpha)
- ERO1A (endoplasmic reticulum oxidoreductase 1 alpha)
- NPM1 (nucleophosmin 1)
- HSP90B1 (heat shock protein 90 beta family member 1)
- MKI67 (marker of proliferation Ki-67)
- TMSB10 (thymosin beta 10)
- MARCHF6 (membrane associated ring-CH-type finger 6)
- RAD21 (RAD21 cohesin complex component)
- ITGA1 (integrin subunit alpha 1)
- KDM3A (lysine demethylase 3A)
- MAP4K4 (mitogen-activated protein kinase kinase kinase kinase 4)
- HNRNPU (heterogeneous nuclear ribonucleoprotein U)
- TOP2A (DNA topoisomerase II alpha)
- TMSB4X (thymosin beta 4 X-linked)
- RICTOR (RPTOR independent companion of MTOR complex 2)
- MAP3K2 (mitogen-activated protein kinase kinase kinase 2)
- CALM2 (calmodulin 2)
- NIPBL (NIPBL cohesin loading factor)
- ZNF292 (zinc finger protein 292)
- RNF145 (ring finger protein 145)
- MAP4K5 (mitogen-activated protein kinase kinase kinase kinase 5)
- ANLN (anillin, actin binding protein)
- LCORL (ligand dependent nuclear receptor corepressor like)
- FTL (ferritin light chain)
- ARL6IP1 (ARL6 interacting reticulophagy regulator 1)
- RBPJ (recombination signal binding protein for immunoglobulin kappa J region)
- OGA (O-GlcNAcase)
- IER3 (immediate early response 3)
- SPAG9 (sperm associated antigen 9)
- ABCA1 (ATP binding cassette subfamily A member 1)
- HNRNPA2B1 (heterogeneous nuclear ribonucleoprotein A2/B1)
- PGK1 (phosphoglycerate kinase 1)
- NPEPPS (aminopeptidase puromycin sensitive)
- TXNRD1 (thioredoxin reductase 1)
- NEK7 (NIMA related kinase 7)
- PLEKHA5 (pleckstrin homology domain containing A5)
- YWHAZ (tyrosine 3-monooxygenase/tryptophan 5-monooxygenase activation protein zeta)
- PSMD14 (proteasome 26S subunit, non-ATPase 14)
- PLEKHB2 (pleckstrin homology domain containing B2)
- ARF1 (ARF GTPase 1)
- MATR3 (matrin 3)
- SEPTIN7 (septin 7)
- NUCKS1 (nuclear casein kinase and cyclin dependent kinase substrate 1)
- ACSL3 (acyl-CoA synthetase long chain family member 3)
- MIS18BP1 (MIS18 binding protein 1)
- RPL35A (ribosomal protein L35a)
- SLC25A36 (solute carrier family 25 member 36)
- AHR (aryl hydrocarbon receptor)
- VIM (vimentin)
- RBM39 (RNA binding motif protein 39)
- RPS24 (ribosomal protein S24)
- SPTBN1 (spectrin beta, non-erythrocytic 1)
- ZNF217 (zinc finger protein 217)
- ASPM (assembly factor for spindle microtubules)
- EPS8 (EGFR pathway substrate 8, signaling adaptor)
- ETV1 (ETS variant transcription factor 1)
- ARID4B (AT-rich interaction domain 4B)
- SOD2 (superoxide dismutase 2)
- NAP1L1 (nucleosome assembly protein 1 like 1)
- TBL1XR1 (TBL1X/Y related 1)
- HNRNPH1 (heterogeneous nuclear ribonucleoprotein H1)
- PJA2 (praja ring finger ubiquitin ligase 2)
- CLINT1 (clathrin interactor 1)
- AFF4 (ALF transcription elongation factor 4)
- TFPI2 (tissue factor pathway inhibitor 2)
- TAF1D (TATA-box binding protein associated factor, RNA polymerase I subunit D)
- RAB3GAP1 (RAB3 GTPase activating protein catalytic subunit 1)
- CLTC (clathrin heavy chain)
- RLF (RLF zinc finger)
- MCTP2 (multiple C2 and transmembrane domain containing 2)
- IRF2BP2 (interferon regulatory factor 2 binding protein 2)
- GPCPD1 (glycerophosphocholine phosphodiesterase 1)
- ZMYND8 (zinc finger MYND-type containing 8)
- PPP2R2A (protein phosphatase 2 regulatory subunit Balpha)
- ZFR (zinc finger RNA binding protein)
- WAC (WW domain containing adaptor with coiled-coil)
- ECT2 (epithelial cell transforming 2)
- ITGB1 (integrin subunit beta 1)
- PPP1CB (protein phosphatase 1 catalytic subunit beta)
- TPX2 (TPX2 microtubule nucleation factor)
- TPR (translocated promoter region, nuclear basket protein)
- CEP350 (centrosomal protein 350)
- FNBP1 (formin binding protein 1)
- ACTR2 (actin related protein 2)
- WDR45B (WD repeat domain 45B)
- USP3 (ubiquitin specific peptidase 3)
- FXR1 (FMR1 autosomal homolog 1)
- ZMYM2 (zinc finger MYM-type containing 2)
- CNOT2 (CCR4-NOT transcription complex subunit 2)
- NDRG1 (N-myc downstream regulated 1)
- CXCL1 (C-X-C motif chemokine ligand 1)
- INSIG2 (insulin induced gene 2)

Gene list: Cysteamine (hydrochloride)_SW 900
Cysteamine (hydrochloride) perturbation in SW 900 cell line (Tahoe Therapeutics)
